Organism: Homo sapiens
Source: CM4AI KOLF21J CRISPRi Gene Perturbation Atlas, Harmonizome

Up-regulated genes (244):
A3GALT2, ABCC11, ACKR2, ACP7, ACSM1, ACSS2, ADCY3, ADGB, ADORA3, ADRA1B, ADRA2A, AKNAD1, AKR1C4, ANGPTL6, ANKRD2, ANKRD35, ANXA8, AP1S3, ARMC12, ARR3, AWAT1, B3GALT2, BAHCC1, BBS1, CALHM4,
CCDC15, CCDC175, CCDC38, CCDC83, CCR6, CCR9, CD300E, CD86, CDHR5, CEACAM20, CHAF1A, CHRNB2, CIMAP1B, CIMIP4, CLEC2B, CMTM5, CNIH4, COL15A1, CSNK2A2IP, CTAGE4, CXCR2, CXCR3, CYLC1, CYP4A11, CYTL1,
DERPC, DGAT2L6, DHH, DHX29, DPRX, DRG2, DUSP12, DYNAP, EDAR, EFCAB9, EFL1, EGR2, EHMT1, ENTHD1, ERICH4, ETNK2, ETV7, F2, F8A1, FAM161B, FAM167B, FAM9B, FGF10, FGF21, FGL2,
FIMP1, FOXD4, FSHR, GABRA4, GALNT15, GFRA1, GH1, GJA3, GLUD1, GNLY, GOLGA8S, GPR20, GPR78, GRK7, GSDMA, GUCY2C, H3-7, HEPACAM, HMGCS2, HOXB1, HSPB2, HSPB9, IL16, IL31RA, INSRR,
IRAK3, ITGB2, ITK, KCNA7, KCND3, KCNH3, KCNV1, KRT14, LAMP5, LCTL, LILRB3, LILRB5, LORICRIN, LRRC56, LRRIQ4, LRTM3, LY6H, MAGEA2B, MAGIX, MAPK11, MROH5, MRPL11, MUC1, MUC22, MUSK,
NAPSA, NCOR2, NECTIN4, NKPD1, NME7, NUP214, OC90, OCM2, OR2AG1, OR2AT4, OR9H1, OSGIN1, OTOGL, OVCH1, PABPC1L2B, PABPC4, PAQR8, PCDHGB7, PDLIM3, PF4V1, PHACTR3, PLCXD3, PLEKHG7, PNLIPRP1, PNLIPRP3,
PNN, PNPLA1, PODN, PPP1R3G, PRCD, PRDM1, PRELP, PRR18, PRSS22, PRSS57, PSD2, PTGIR, PTK6, PTPDC1, PUS7L, PVRIG, QTRT1, RAB5A, RAD54L, RASGEF1A, RBPMS2, REEP3, REP15, RHOJ, RHOQ,
RNF150, RNF224, ROBO4, RPL23A, RUVBL2, S100A2, SACS, SDR16C5, SEC11C, SINHCAF, SIX2, SKA1, SLC15A5, SLC16A11, SLC2A2, SLC43A2, SLC46A3, SLC5A9, SLC6A1, SLCO2A1, SLITRK1, SMIM21, SOAT2, SPDYE11, SPEM1,
SPMAP2L, SPOCD1, SPRN, SSC5D, ST8SIA6, STEAP1, SYNGR4, TBC1D21, TBPL2, TCF15, TESPA1, TEX46, TFEC, TGM1, TIPARP, TLDC2, TLE7, TM4SF20, TMEM176B, TMEM213, TMEM215, TMEM217, TMEM235, TMEM86A, TOMT,
TTBK1, TTC16, TUBB8, UMOD, UNC93A, URAD, USP42, VCL, VCX3A, VPREB3, VSIR, WAS, WDR38, WFDC1, WWC1, ZNF200, ZNF708, ZNF892, ZNHIT6

Silenced gene: LHX5
